Organism: Homo sapiens
Source: Enrichr library LINCS L1000 Chem Pert
Set type: genes differentially expressed after treatment with a drug or compound
Resource: https://clue.io/

Up-regulated or higher (101):
H2BC5, DAB2, DUSP6, SRPX, TMT1A, VNN1, ANKRD10, TFPI, SLC7A8, MAN1A1, LGALS3, TENT5A, BEX1, TPP1, CAMK2N1, RGS13, KYNU, SLC67A1, CCNG2, KLHL21, GSTM3, RNASET2, TGFBR3, RIDA, IFIT1,
ASMTL, NDRG1, LTBP3, ATP2B1, IFI44L, HMOX1, PTN, SNHG32, FAM8A1, HGF, SPON1, A2M, IFI44, IDUA, IFI6, PNMA8A, EDNRB, SOX4, EEIG1, ST3GAL5, RAP2A, GSTZ1, DST, KDM3A, NTS,
F2RL1, H1-2, PTGDS, ABCA8, ITPRID2, IGBP1, TRIB2, STXBP1, ISYNA1, ISG15, NOTCH2NLA, H2BC12, IFITM1, EGR1, SAT1, ASCL1, ETV1, AOC1, GULP1, MYO6, MAF, CHI3L1, ADRB2, FOXO4, NEU1,
STX1A, CDKN1C, SELENOP, H2AC6, AKR1C3, CAMLG, GEM, DNAJC12, SYT1, SQSTM1, RRAGD, QPRT, DPP4, AKR1C2, CYBA, LAGE3, EGR3, PLIN2, GPNMB, AKR1C1, PDCD4, CREG1, SULT1A1, TMEM164, MDFIC,
SLC1A1

Down-regulated or lower (68):
IGL, MCM10, MYBL2, MLLT11, TPM1, MCM5, BIRC5, IGLV3-19, RAD51AP1, WARS1, CSRP1, DTL, TGFB1I1, CTPS1, IDO1, MYH11, GBP1, FOXM1, IGHM, IL32, KRT5, MICALL1, SLPI, CSE1L, TAGLN,
FEN1, AXL, CBR3, CDC42EP3, USP1, GINS1, SDF2L1, PEA15, PSAT1, CDC6, IGLV2-23, NNMT, MTHFD2, CXCL9, PGAM1, ZWINT, ACTC1, RRM2, IGHD, TYMS, MCM2, GALE, NIBAN1, RAD51, EMG1,
DES, S100A2, IGKV4-1, CNN1, IGLJ3, ALCAM, USP14, EMX2, GREM1, ATP1B1, POLE2, FILIP1L, TRIP13, SLC7A1, EZH2, HLA-DQA1, CAVIN1, HLA-DQB1

Gene set: LJP005 HS578T 24H-NU-7441-10
